Organism: Homo sapiens
Source: Enrichr library LINCS L1000 Chem Pert
Set type: genes differentially expressed after treatment with a drug or compound
Resource: https://clue.io/

Up-regulated or higher (172):
AAMDC, ABCA5, ACD, AKR1B1, ALDH1L1, AP1S1, APMAP, APOE, ARSD, ATP1B1, ATP2B1, ATXN10, ATXN2L, AURKA, BIRC5, BRD3OS, CA3, CALU, CAPG, CCDC177, CCDC30, CCND2, CDC14B, CFLAR, CHAC1,
CHMP4A, CLEC1B, COPS7B, COPS8, CPOX, CXCR4, CYP2E1, DDB2, DDX28, DDX31, DGCR6L, DICER1, DIPK2B, DOCK6, DSTNP2, DTNA, EDEM3, EI24, ELAVL2, ENDOU, ENPP1, EPHX2, ERO1A, EXOSC4, FAM131B,
FAM193B, FOXC2, FSD1, GABRQ, GALR2, GDF10, GLS, GMDS, GMFB, GNL3L, HACL2, HAVCR1, HLA-DRA, HSPA1L, HTR5A, HUNK, HUS1, ICOS, IDUA, IFNW1, IGHM, IGHMBP2, INF2, INTS9, ITGA4,
ITGB1BP1, ITGBL1, ITPR1, ITSN1, JAKMIP2, JMJD7, KAZN, KBTBD11, KCNMA1, KDM3A, KDM4A, KDM4B, KDM6A, KIF18B, KIF22, L1CAM, LIN7A, LMX1B, LOC145678, MAGOHB, MAP2K2, MAPK1IP1L, MARS1, MEIS3P1, MLEC,
MPZL1, MSX1, MTERF4, MTMR7, MYCBP2, NASP, NBR1, NCR1, NCR3, NOX4, NPAS2, NPM1, NPR1, NR0B1, NR0B2, NR1H2, NR2E3, NR3C1, NR4A1, NSUN5, NSUN6, OAT, OGFRL1, PCBD1, PCNA,
PDK3, PGAM1, PGGT1B, PIP, PIP4K2A, PITPNM1, PLIN3, POLR2I, PRMT2, PROM1, PRPF18, PRR14, PSORS1C2, PTPRB, RAB3GAP1, RBKS, RIPOR1, RNF19B, RTN3, SEC63, SMYD3, STAT3, SULT1E1, SYTL2, TAF1A,
TAX1BP1, TBC1D1, TBC1D9B, TCF12, TCP11L1, TLE4, TM9SF1, TMEM132A, TPI1, TRAM2, TXNRD1, UBQLN2, WASHC3, WSB1, WWC2, YME1L1, ZNF329, ZNF512B, ZSWIM1, ZWILCH, ZWINT, ZXDB

Down-regulated or lower (234):
CCDC28B, APP, CD47, LSR, ADGRE5, CHKA, JMJD6, ARMCX6, DUSP3, BBX, BCAP29, CAMK2G, ATXN7L1, CRB1, OXCT1, ASB1, BACH1, DBN1, DCK, NGRN, FPGT, AMH, GPRASP3, EGFR, CNTLN,
CD84, SPR, ELMO1, ACTR5, GTF2H5, EPHB1, GYG2, CD86, REX1BD, ARHGAP25, FRAT1, BBS4, H2AZ2, RAB21, STAT5B, COMT, CD7, CPSF7, CLDN7, NR2F6, TOP2A, IKBKE, BNC1, CPNE6, CACYBP,
KHDC4, KIF14, CPS1-IT1, H2AC8, IL1B, AP1M2, GPLD1, ASPH, CD24, GABRG2, CNTNAP1, LAGE3, ASGR2, AKAP6, HBB, ATP5MJ, PPIG, CCT8L2, CAPRIN1, CANX, APAF1, GPX1, CRYAB, OPLAH, LRRC41,
ATP6V1C1, CENPA, BLOC1S1, CRYBB1, ARHGEF40, RPN1, BOP1, CYP2D6, C2CD2, HSPB1, CXCR3, NTRK2, CDH18, ARHGAP33, CSNK1A1, PUF60, WASF3, RAB27A, CES3, GNG11, DEGS1, EAF2, AQP1, FOXG1, ATP7A,
COL10A1, SACK1E, GUCY1A2, KIFBP, GCAT, DOT1L, LINC01558, CPNE1, NPRL2, ABCC6, CPS1, ARL3, RITA1, FERMT2, GTF2A1, GRK3, ARMC8, DLK2, TFDP1, MAPKAPK5, ZNF862, GNAS, FLJ11292, PTPRC, TRAM2,
CALM1, ARID1A, CLEC5A, BABAM2, CNOT6, CR2, FGF18, ABCD1, BLCAP, MYL9, ADI1, PRKAR1B, AP1S1, CALR, DEPDC5, ACSBG1, RUVBL1, GCG, CCZ1, NENF, BLNK, CD6, CREBBP, ATP5PB, PCM1,
FAM50A, CDH8, DAXX, ARSL, COL16A1, ARMCX5, ELOVL5, AOAH, GAP43, RADX, ATP8B4, FGFR2, CIB2, PTGDR2, DLD, ATP6V0A2, AP3S2, FXR2, ADGRB3, TIMM17B, PNLIPRP2, CAPRIN2, APC2, ADAMTS2, FLOT1,
CDKL5, FUBP1, ZC2HC1C, CEBPE, GNB3, GRAMD1C, CETP, EED, CRK, SATB1, GMIP, HROB, DCAKD, DHRS2, GPATCH3, COL5A1, CD69, COX11, APOC4, ABCC8, ACTB, GFI1B, C1orf159, FBXW4P1, PTK2,
HCN2, PSME2, DENR, ARSB, CIAO1, CYP1A1, SLC2A6, GK, ADCY2, CAPNS1, GTPBP4, ATG12, EVA1B, FRAT2, FAM215A, ACOT13, CIAO3, ITGB3, ARHGEF10, HESX1, HIF1AN, B4GALT7, CD33, CCDC85B, AMZ2,
GPX7, COL4A6, KPLCE, ALDOB, ABLIM1, COL1A1, LINC00574, BTN3A1, PRKACA

Gene set: CPC006 A375 24H-BRD-A36630025-0.35
